# VN1R2 knockdown 96h A549

Organism: Homo sapiens
Source: Enrichr library L1000 Kinase and GPCR Perturbations
Set type: genes differentially expressed after knockdown, knockout, mutation or overexpression of the named gene
Resource: https://clue.io/

Up-regulated or higher (300):
XPNPEP3, SLC25A14, LRRC3, TMCC2, GC, FAM90A1, MRPL16, HROB, BPY2, PICK1, NOL7, DOP1A, DUX4L8, CD86, CFH, MRTFA, TXNIP, MTM1, IQGAP1, ZNF337, CCDC88A, MRPS11, KRT35, LOC441204, MAPK8,
DDR1, SRPK3, KIF25, ZFHX2, PLEKHA6, SLC2A11, HERC2P3, CETP, PTMS, TBC1D30, ZNF112, DKFZP586I1420, PSMD11, CXCR6, ARID5A, CERK, TTC39A, ATP11A, EXD3, CORT, SLC2A4RG, FARS2, DMXL2, NEU2, ZNF770,
NAT8B, DYSF, PMAIP1, GNPTAB, CACNA1S, SHBG, ZNF205, FOLH1, FAM66D, GYG1, DLX4, ELK4, DDR1-DT, LOC100134713, SUN1, DGKG, GBP2, ZNF205-AS1, ATF5, MOCS3, LRRC8B, LPCAT3, CCHCR1, KRT19P2, KCNJ13,
NECAB3, NF2, FKBP6, PKD2L2, CCZ1, CALCRL, MMP27, MTNR1A, ZSCAN2, FXR1, KLHL29, CSNK1D, EFHC1, HMGCS1, OSGIN2, LRFN3, ATP6V0E1, CASS4, CUEDC1, CEP350, BTN2A1, EVI5, SLC38A12, NTN1, HSD17B1,
CACNB1, ABCA4, PTPRA, PDCD6, KANSL3, ZNF329, NAB2, HYAL4, MSTN, SNAP91, SH3GLB1, AKAP13, RTN1, MAPK11, FAM124B, IFT27, ABCD2, MTCL2, SDC2, CBARP, ACADL, NTN3, YEATS4, KCNF1, FUBP1,
FAM106A, POLH, DDX51, NR2F6, IL3RA, MBOAT7, TBCC, NARS1, SH2B1, ASMTL-AS1, RBM12B, CSTPP1, FRMPD1, MRM1, RASSF4, CDC16, SPATA2L, MBL1P, LOC100130741, PPP2CB, ADAM15, COQ8A, NR4A1, ZFP36L1, ERMAP,
POFUT2, ZYX, PHEX, ZFAND3, MMADHC, POLDIP3, FBXW4P1, SCAMP1, TMEM8B, MZF1, NOS1AP, OBSL1, PPP1R9A, SLC22A7, TMEM135, RBM17, SPON1, RREB1, DENND1A, PRR15L, CYBC1, GCNT4, ZNF350, MTUS2, PRX,
SRP14, SETD6, HLA-DRB4, KCNG1, SHH, FSCN2, MPST, PSMB10, LIMK2, TNFRSF10D, MAP4, GPR4, GOLGB1, ZBTB22, DLK2, FAM20B, KIR2DL5A, MYL5, SLC24A1, ACSBG1, ZNF136, DCAF10, SLC6A11, UCP1, ONECUT1,
PLCG2, DUT, ABHD6, PIH1D1, HAB1, MED18, ADAT1, QTGAL, ARHGEF10L, ZBTB3, IVD, HPS6, CD22, CCAR2, DSTYK, MC5R, AZIN1, FOLH1B, H2AC15, PSMD5, TMEM74B, GDF11, CHAF1A, ABO, FAM114A1,
MYCNOS, APCS, VSIG10, ENTPD6, FLII, PTPRN2, TTLL5, IFT20, MSH3, JHY, TPPP3, KCMF1, TSNAXIP1, TRIM58, TMEM53, MUC6, C2orf68, EEA1, DCUN1D2, WDR25, MAD2L1BP, CALD1, RFX2, CSPP1, VAX2,
CCDC40, KCNA10, VPS53, EXOC5, SCIN, COL10A1, CIITA, FTO, DYRK1B, CFAP46, TAOK3, CERS4, IFT22, GPR45, H3C6, MYL9, GPR15, SEPTIN9, AKAP17A, RBL2, SP100, TSPOAP1, KIF3B, PAOX, BMPR2,
EFHC2, SNAPC4, TSPO2, FOXB1, ABCD4, THRA, DMD, ZNF814, STS, ADCY9, TTLL7, FABP3, TAS2R14, INPP4A, TUBGCP2, GNA13, ODC1, GALNT3, ARSD, MUC4, MINDY2, TUT1, CEP192, MEG3, BMP6

Down-regulated or lower (300):
BCAP29, SERGEF, CACYBP, NABP1, PIWIL2, RGCC, RBM48, GCDH, RPS29, METTL5, MET, CBLB, RPLP2, COQ3, RFPL2, ANXA2, CCDC70, GEMIN2, HNRNPM, SLC52A2, SLC7A5, TTTY14, S100G, TKT, RPS21,
RPN1, CREB1, RPL41, CD320, RRP15, ZBTB25, CENPM, HDAC6, GJA1, ODF1, NAA16, CELF1, PNPLA2, ARPC1A, ADCY10, BAG6, EIF1AY, HNF1B, STOML2, CEP170B, COX10, AKAP5, SMYD3, DDX3Y, KRT8P12,
POU6F1, FTH1P5, PEG10, NOP56, TSC2, FLT3LG, MBNL2, SEC22A, GSK3A, ERBB3, WDR76, NDUFA9, IKBKG, RRAGB, GTF2H1, NAP1L4, PSMG2, NPHS2, RINT1, TOP3A, ACD, PPP5C, NRF1, CNOT1, ZDHHC24,
IMPDH2, PLK3, HOXA7, SPTBN2, TRAF2, LYPLA2, B4GALNT1, TRIM21, ENTPD2, TSR1, BORA, CCT5, SMARCD1, DDX47, GRM8, ABCB8, POLR2L, CLEC2D, RCE1, ESRRB, OR10C1, UTY, PAIP2B, KDM1A, RPS12,
PEX13, CDK5, ACADVL, TRMT61B, RPRD2, HNRNPL, RBM19, PHOX2B, CCN2, RER1, IGHG1, SRRM1, P3H1, IDH1, ICA1, DKK4, OTUD7B, SSX1, GSTCD, GZMM, KCNE1, KRT81, U2AF2, SLC35F6, MED8,
CCDC85B, KAT8, SCGB2A1, CRY2, PFN1, PTPA, MLST8, PNO1, NPM3, RPS18, HTR1F, PRKY, RPS23, ARAP1, SRSF1, KRT37, GFRA3, PIGQ, TMSB10, S100A6, SDHA, HIF3A, IL4, TRAV8-3, ACRV1,
CPA4, SLC38A1, DUS4L, CBL, SCGB1D2, FAAP100, ARHGEF1, DPYSL4, MYO1C, SAFB2, WDR18, PIN1P1, BRCC3, KDM4A, MTHFR, CDKN2C, LYPLA2P1, ANXA11, USP9Y, UBA6, TXNRD1, RAD51AP1, TRIO, RBM39, ELOVL1,
PPP3CB, PAX9, PXMP4, SESN1, GLI1, TBL2, MVK, SHPK, MCM10, KLHL7, CWF19L1, SMYD5, KSR1, CD226, FGF17, SLC49A3, RP2, SYMPK, RPL11, CPS1-IT1, TUBB3, ELF4, PNMA2, TMPRSS15, CCDC57,
ATP5MC2, SNRPA1, NPTX2, NPHS1, LSM12, G6PD, SEMA4F, ARHGEF11, LY6D, N4BP2L2-IT2, GDAP1L1, USP47, ZNF212, SYT5, DSN1, ADAM20, EEF1A2, MEPE, CTSL, GRWD1, C10orf88, DLG4, WRN, MATK, SC5D,
DONSON, PTCD3, GMEB1, F2R, WDR3, TIMP1, HK2, NOC4L, RPS16, KHDRBS1, SLC27A5, TAOK2, TIMM17A, ACTR8, AAR2, RPL23A, SMG6, SLC13A2, TWNK, NRP2, HTR6, UNC93A, POU2F1, BAZ1B, RNPEPL1,
ARPC3, GPATCH3, MAPK8IP1, HHLA2, RPS2, SLITRK5, GINS3, AGFG2, RAX, EWSR1, CORO7, BRF1, XPO4, NOP2, RND3, SDC1, RAN, KLRD1, TTC27, RPS7, FASTK, TNPO2, GP1BB, HNRNPH1, NAGPA,
EXOSC2, AGO3, HDGF, EML3, LOC79999, FIS1, NUCKS1, CCDC93, CD47, PRRC2B, EI24, ALKBH4, SQSTM1, ORC5, PTGDR, CHRD, PRORP, ABI2, ZNF35, TMPRSS11D, PDZRN3, PFDN1, NTSR1, RBM4B, CUL2
